Organism: Homo sapiens
Source: Harmonizome dataset Carcinogenome Chemical Perturbation Carcinogenicity Signatures
Set type: small molecule perturbation
Association: gene-small molecule perturbation associations by differential expression of gene following small molecule perturbation
Measurement: gene expression by L1000 assay

Increased expression (24):
COQ8A GATA2 MAMLD1 PDIA5 GPER1 COMP MSRA METRN APBB2 HBA1 ACAA1 LOC102724023 OLFML2B TBX2 PXMP2 AGR2 PRKCD FTO WDR6 MOK MAPT PGM3 GRN GPX7

Decreased expression (26):
- IARS2 (isoleucyl-tRNA synthetase 2, mitochondrial)
- STMN1 (stathmin 1)
- GDF15 (growth differentiation factor 15)
- DNAJA3 (DnaJ heat shock protein family (Hsp40) member A3)
- UBE3C (ubiquitin protein ligase E3C)
- MTERF3 (mitochondrial transcription termination factor 3)
- TIMP1 (TIMP metallopeptidase inhibitor 1)
- TKT (transketolase)
- OSTM1 (osteoclastogenesis associated transmembrane protein 1)
- PIK3C2B (phosphatidylinositol-4-phosphate 3-kinase catalytic subunit type 2 beta)
- GNG11 (G protein subunit gamma 11)
- SV2B (synaptic vesicle glycoprotein 2B)
- SQSTM1 (sequestosome 1)
- GPATCH1 (G-patch domain containing 1)
- OVGP1 (oviductal glycoprotein 1)
- GABRG2 (gamma-aminobutyric acid type A receptor subunit gamma2)
- MCTP1 (multiple C2 and transmembrane domain containing 1)
- KLHDC2 (kelch domain containing 2)
- EMC3 (ER membrane protein complex subunit 3)
- TNFSF4 (TNF superfamily member 4)
- ACTL7A (actin like 7A)
- AKAP4 (A-kinase anchoring protein 4)
- TLE4 (TLE family member 4, transcriptional corepressor)
- ATP11B (ATPase phospholipid transporting 11B (putative))
- ATP10B (ATPase phospholipid transporting 10B (putative))
- MGAT4B (alpha-1,3-mannosyl-glycoprotein 4-beta-N-acetylglucosaminyltransferase B)

Gene list: CRCGN015_MCF10A.WT.HP_24H:L08
iq 31.94 um perturbation at 24 h in MCF10A.WT.HP (Carcinogenome)
